Gene list: Dapagliflozin_NCI-H460
Species: Homo sapiens
Database: Harmonizome dataset Tahoe Therapeutics Tahoe 100M Perturbation Atlas
Description: Dapagliflozin perturbation in NCI-H460 cell line (Tahoe Therapeutics)
Set type: drug perturbation
Association: gene-drug perturbation associations by differential expression of gene following drug perturbation
Measurement: gene expression by RNA-seq

Increased expression (100):
FN1, IGFBP3, ELL2, EFNA5, EPB41L3, CRIM1, LIMCH1, GPRC5A, BZW1, FAM13A, NDRG1, ESYT2, ERO1A, ERRFI1, SPAG9, LAMA1, KMT2E, PYGL, TRIO, RNF145, EEF2, NEK7, KMT2C, ITPRID2, PDE4D,
DGKD, RBPJ, TPD52, ZC3HAV1, TGFBI, MSN, SLC2A13, UBA6, PDGFA, FLNB, FTH1, MGAT5, TSC22D2, SLC2A3, NCKAP1, ZNF292, KDM6A, AVL9, MAML3, NUP58, NGLY1, RLIM, GOLGA4, CXCL8, MARCHF1,
HERC4, SFTPA2, MXI1, PGK1, FNDC3A, OGA, JMJD1C, BTAF1, ATP1B3, BIRC6, PLCB4, MAP4K4, BRWD3, DHFR, CSGALNACT1, HELZ, P4HA1, RNF19A, ZBTB38, USP3, LPGAT1, EPHA4, MAP3K2, RGS2, PTK2,
CTBP2, SUCO, RAB6A, TAF15, GPRIN3, ADAM9, PHF21A, SPTBN1, PM20D1, DDIT4, USP37, STARD4, PRKRIP1, COG5, SLC44A1, SCD, PBX1, BMERB1, PDK3, SETD5, B4GALT1, IGF2BP3, CHD1, BHLHE40, KDM2A

Decreased expression (100):
- VIM (vimentin)
- TMSB10 (thymosin beta 10)
- UBC (ubiquitin C)
- RPS27A (ribosomal protein S27a)
- CYP1B1 (cytochrome P450 family 1 subfamily B member 1)
- COL5A2 (collagen type V alpha 2 chain)
- CD55 (CD55 molecule (Cromer blood group))
- PTMA (prothymosin alpha)
- RPL23 (ribosomal protein L23)
- RPLP1 (ribosomal protein lateral stalk subunit P1)
- GAPDH (glyceraldehyde-3-phosphate dehydrogenase)
- TPT1 (tumor protein, translationally-controlled 1)
- NAMPT (nicotinamide phosphoribosyltransferase)
- HSP90AA1 (heat shock protein 90 alpha family class A member 1)
- RPL26 (ribosomal protein L26)
- HSP90B1 (heat shock protein 90 beta family member 1)
- ASPH (aspartate beta-hydroxylase)
- RPS8 (ribosomal protein S8)
- SH3KBP1 (SH3 domain containing kinase binding protein 1)
- RPS24 (ribosomal protein S24)
- PCBP3 (poly(rC) binding protein 3)
- RPS12 (ribosomal protein S12)
- RPL37A (ribosomal protein L37a)
- HSPA5 (heat shock protein family A (Hsp70) member 5)
- RPS6 (ribosomal protein S6)
- ENO1 (enolase 1)
- RPL9 (ribosomal protein L9)
- RPL12 (ribosomal protein L12)
- RPL31 (ribosomal protein L31)
- NAP1L1 (nucleosome assembly protein 1 like 1)
- PCBP2 (poly(rC) binding protein 2)
- HSP90AB1 (heat shock protein 90 alpha family class B member 1)
- ACTG1 (actin gamma 1)
- RPLP2 (ribosomal protein lateral stalk subunit P2)
- SLC7A2 (solute carrier family 7 member 2)
- INHBA (inhibin subunit beta A)
- CDH13 (cadherin 13)
- PDLIM5 (PDZ and LIM domain 5)
- SLC38A2 (solute carrier family 38 member 2)
- RPS19 (ribosomal protein S19)
- RPL35A (ribosomal protein L35a)
- NPM1 (nucleophosmin 1)
- LDHA (lactate dehydrogenase A)
- RPL19 (ribosomal protein L19)
- TM4SF1 (transmembrane 4 L six family member 1)
- EXT1 (exostosin glycosyltransferase 1)
- RACK1 (receptor for activated C kinase 1)
- RPL34 (ribosomal protein L34)
- RPL36A (ribosomal protein L36a)
- RPS27 (ribosomal protein S27)
- RPS3 (ribosomal protein S3)
- PDE10A (phosphodiesterase 10A)
- RPL5 (ribosomal protein L5)
- SQSTM1 (sequestosome 1)
- SOX4 (SRY-box transcription factor 4)
- NFE2L2 (NFE2 like bZIP transcription factor 2)
- EIF4A1 (eukaryotic translation initiation factor 4A1)
- HNRNPA2B1 (heterogeneous nuclear ribonucleoprotein A2/B1)
- MYOF (myoferlin)
- COL4A5 (collagen type IV alpha 5 chain)
- AHNAK (AHNAK nucleoprotein)
- RPL38 (ribosomal protein L38)
- RPL37 (ribosomal protein L37)
- RPL7A (ribosomal protein L7a)
- RPS23 (ribosomal protein S23)
- FTL (ferritin light chain)
- NALF1 (NALCN channel auxiliary factor 1)
- S100A10 (S100 calcium binding protein A10)
- DNAJC5 (DnaJ heat shock protein family (Hsp40) member C5)
- S100A6 (S100 calcium binding protein A6)
- SEMA3A (semaphorin 3A)
- TXNRD1 (thioredoxin reductase 1)
- NRCAM (neuronal cell adhesion molecule)
- RPS29 (ribosomal protein S29)
- RPS21 (ribosomal protein S21)
- RPS17 (ribosomal protein S17)
- RPS25 (ribosomal protein S25)
- BASP1 (brain abundant membrane attached signal protein 1)
- ABL2 (ABL proto-oncogene 2, non-receptor tyrosine kinase)
- TBC1D8 (TBC1 domain family member 8)
- HSPD1 (heat shock protein family D (Hsp60) member 1)
- RPS14 (ribosomal protein S14)
- NACA (nascent polypeptide associated complex subunit alpha)
- ZSWIM6 (zinc finger SWIM-type containing 6)
- PLCB1 (phospholipase C beta 1)
- RPS13 (ribosomal protein S13)
- NTN4 (netrin 4)
- SLC39A8 (solute carrier family 39 member 8)
- PRDX1 (peroxiredoxin 1)
- B2M (beta-2-microglobulin)
- KYNU (kynureninase)
- SAMD4A (sterile alpha motif domain containing 4A)
- FNDC3B (fibronectin type III domain containing 3B)
- RPL4 (ribosomal protein L4)
- PKM (pyruvate kinase M1/2)
- RPL36 (ribosomal protein L36)
- RPS4X (ribosomal protein S4 X-linked)
- CD44 (CD44 molecule (IN blood group))
- EEF1G (eukaryotic translation elongation factor 1 gamma)
- SRGN (serglycin)
